Gene set: BRD-K06405410_-666_A375_6.0_h_10.0_um
Species: Homo sapiens
Database: Harmonizome dataset LINCS L1000 CMAP Signatures of Differentially Expressed Genes for Small Molecules
Set type: small molecule perturbation
Association: gene-small molecule associations by differential expression of gene following small molecule perturbation
Measurement: gene expression by L1000 assay

Increased expression (44):
1060P11.3, AKR1C1, AKR1C2, ALOX5, ASNS, ASS1, BNIP3, CCND2, CCNG2, CFD, CHAC1, COL9A2, CPM, DDIT3, DDIT4, DNAJB1, FRZB, H1-0, HERPUD1, HMOX1, HPGD, HSPA1A, HSPA6, HYOU1, KDM3A,
MEF2C, MEST, MT1M, NEAT1, PLIN2, PLXNB2, RTN1, S100P, SLC5A3, SLC75A1, SNX13, SRC, TFPI2, TMEM45A, TPBG, TSPYL5, VAMP8, VEGFA, YBX3

Decreased expression (12):
- CD59 (CD59 molecule (CD59 blood group))
- CLU (clusterin)
- ELK3 (ETS transcription factor ELK3)
- FAM30A (family with sequence similarity 30 member A)
- HLA-B (major histocompatibility complex, class I, B)
- HLA-C (major histocompatibility complex, class I, C)
- HP (haptoglobin)
- IGFBP7 (insulin like growth factor binding protein 7)
- NRN1 (neuritin 1)
- PHYH (phytanoyl-CoA 2-hydroxylase)
- THBS1 (thrombospondin 1)
- VSNL1 (visinin like 1)
